Organism: Mus musculus
Source: Enrichr library HDSigDB Mouse 2021
Set type: gene signatures collected for Huntington's disease research
Resource: https://www.hdinhd.org/

Genes (365):
Qtrt1, Wdr90, Slc25a19, Pank4, P2ry6, Ppp1r37, Zfand3, Nt5c1a, Atg9a, Ccdc28b, Mknk2, Bag3, Ulk1, Ggt7, Spata2, Adgrl1, Slc29a2, Marchf4, Upf1, Ccnl2, Dedd2, Stard3, Spindoc, Gmip, Ttbk1,
Mllt1, Ttyh3, Pxdc1, Myo18a, Mxd4, Trex1, Ralgds, Atg16l2, Rnf41, Fcsk, Med26, Ptpn23, Ifrd2, Lsg1, Arhgef17, Gatad2a, Ttll12, Pitpnm2, Mark2, Tmem109, Sh2b3, Nr1h3, Abcc8, Numbl, Rhbdf1,
Mrtfa, Rap1gap, Tex261, Tmem151b, Csk, Tle1, Lime1, Rtn4rl2, Sh2b1, Trim47, Kcnab2, Nacc1, Capn10, Atg4d, Kri1, Khsrp, Gramd1a, Klf16, Txndc11, Bcl2l2, Fam53c, Sez6l2, Ccm2, Phlda1, Mogs,
Tbc1d13, Mon1a, Usp19, Szrd1, Clpb, Anks6, Vgf, Eif2d, Zdhhc18, Exoc7, Lrrn2, Faap100, Bud23, Furin, Slc38a12, Smtn, Ankrd13b, Amh, Axin1, Rbm19, Cdr2l, Sstr4, Kcnk3, Aacs, Trim65,
Acap3, Fxr2, Paxip1, Prex1, Cdan1, Mink1, Cnot3, Lrrc8a, Fscn1, Rrbp1, Tmem119, Nova2, Ptpru, Zc3h18, Plxna1, Foxo6, Dda1, Rxra, Entr1, Nle1, Gfod2, Islr2, Mob2, Ski, Snrk,
Arhgap23, Dhx16, Kat2a, Pcnx2, Arhgap45, Ubqln4, Foxo4, Ino80e, Pou6f1, Pcyt2, Anks3, Prpsap1, Arhgef4, Daxx, Nfic, Nfix, Hexim1, Rasal3, Nob1, Pou3f3, B4galt3, Ddx27, Fbxl19, Ciz1, Hr,
Iqce, Ubap2, Fezf2, Polg, St6galnac4, Usp21, Sema4d, Nrg2, Shank2, Gpc1, Arap3, Smarca4, Nfkb2, N4bp3, Zcchc14, Rnf40, Snph, Sox18, Plekha6, Bcat2, Unkl, Limk1, Gpr162, Prkcsh, Flcn,
Brsk2, Mfsd12, Abcf1, Zdhhc7, Sox21, Rnf25, Tgfb1i1, Fasn, Zfpm1, Acd, Ncor2, Rasl10a, Cntnap1, Adgra2, Zbtb17, Nefl, Stat6, Ankrd54, Hgs, Ppt2, Cog8, Zfhx2, Klf2, Lmnb2, Rgs16,
Ap3b2, Gls2, Ccdc88c, Hes1, Trim8, Rab26, Csnk1e, Gpr4, Srebf2, Mta2, Dlgap4, Gtpbp2, Camta2, Tnfaip8l2, Slc35a4, Rbm15b, Cabp1, Elfn1, Rhot2, Fbxw8, Zc3h3, Ercc1, Atad3a, Phrf1, Nucb1,
Ccdc184, Ahdc1, Cog1, Abhd14a, Pdgfa, Taok2, Hdac5, Galnt2, Trpv2, Celsr2, Samd4b, Dnlz, Spag4, Tmem198, Cxxc1, Bcar1, Slc12a4, Miga2, P3h1, Hps4, Sh3bp5l, Plod3, Sox13, Sin3b, Slc45a4,
Sh3bp4, Slc6a7, Slc27a4, Sh3gl1, Src, Ptprf, Tmem214, Rnf166, Arhgef18, Lrwd1, Crat, Elavl3, Rnf39, Plekhg5, Ehd2, Dus1l, Mnt, Fgfr1, Clip2, Egr4, Fgd1, Gtpbp1, Wdtc1, Kctd10, Pfkfb4,
Safb, Lztr1, Ephb2, Relb, Dph2, Tcof1, Rtn4r, Cntn2, Ssh3, Tmem63c, Nos3, Rcc2, Ptprn, Tlnrd1, Smarcc2, Tjap1, Gal3st3, Rnf44, Epop, E4f1, Myo1c, Men1, Traf7, Rbm10, Ppp1r18,
Fbxl14, Dab2ip, Tbc1d10a, Ddx23, Farsa, Bicdl1, Arvcf, Wnt10a, Ube3b, Ccdc97, Srrt, Sec14l5, Nfkb1, Limk2, Lin37, Mapk8ip3, Slc39a7, Zscan2, Rbm14, Slc12a5, Srrm3, Pfas, Hspbap1, Rnf112, Mafg,
Unc5a, Otud5, Dlk2, Pip5k1c, Rab40c, Grk2, Gpt, Ankrd27, Dtx2, Git1, St3gal2, Dnaaf5, Sdk2, Prox2, Whrn, Arhgap39, Slc52a3, Twf2, Pofut2, Eng, Ip6k1, Elfn2, Irf2bpl, Nck2, Chrd,
Dbn1, Rrp7a, Adap1, Wscd2, B4galnt1, Tns2, Dcakd, Ppard, Fbrs, Syvn1, Pigs, Flii, Neurod2, Bcl9l, Chd5

Gene list: Cortex RNA M19 Module (Lightyellow) PMID26900923
Study: PMID:26900923
